Organism: Homo sapiens
Source: Harmonizome dataset CM4AI KOLF21J CRISPRi Gene Perturbation Atlas
Set type: gene perturbation
Association: gene-gene perturbation associations by differential expression of gene A following perturbation of gene B
Measurement: gene expression by RNA-seq

Increased expression (202):
CCDC17, SLC26A9, SLC26A4, SCN2B, SERPINA10, CD1C, PRICKLE4, TMEM176A, HCRTR1, GPR55, GIP, AKR7L, CAPN14, PVRIG, DPF3, SLC22A10, PDILT, HNF4A, ZNF503, CDH5, AKR1C2, ADRB2, GNRHR, LRRC66, SETSIP,
SLC39A12, CPLX3, KLLN, HMX3, C2orf78, TMEM89, ACVRL1, GLRA3, PCDHB7, SLC4A9, OR10A2, SLC25A45, SLC25A41, GJB5, SIGLEC7, BIRC3, TPPP, IRF5, CIMIP2C, DEPP1, GUCY1A1, TMEM271, CES4A, ELFN2, PCDHGA9,
KY, SPMIP11, CCN5, MINAR2, RNF227, PNMA6F, RBM33-DT, CPNE8-AS1, DUSP13B, SPMIP3, LHFPL7, PEAK3, MUCL3, GPX5, FMO1, APOBEC4, MYH15, TLR1, OVOL3, OR2AT4, NR1I3, ANXA10, MAG, SLC9A3, CCR7,
ATP2B3, PDC, SAG, TBX10, SDR16C5, LTF, DLK2, PRG3, FAM131C, AMBP, TBC1D26, CLRN2, CTAGE4, ANKRD63, KLHL41, PRM2, PRM1, WFDC5, GLT1D1, CRYBB2, KCNS2, SYNE3, TBC1D21, PRSS57, APOH,
EBF2, LRRC43, CNTF, C18orf63, LCNL1, PKDREJ, SPINK9, OR10S1, MYLK2, LGALS12, SLC25A34, SERPINB7, FAM151A, PPP1R27, CLEC18B, CTSS, INSM1, NT5C1A, HKDC1, C2CD4B, PRR23A, ISL1, TTC16, KLK7, CFAP47,
OTOP2, CLEC18A, FOXG1, AGBL4, IFNE, TGM1, TGM5, GREM1, PF4V1, CD28, PASD1, SPINT4, ZC3H11B, LHX1, CLCNKB, TMPRSS15, GCM1, BCAS1, ADGRF5, MIXL1, LONRF2, ANGPTL7, NCK2, HRC, AMH,
ROBO3, STX3, GSG1, REP15, GABRA2, NPIPB5, SLC25A37, TMBIM1, ANXA6, VSTM5, ZNF485, ARFIP2, SPTSSB, BTK, HBQ1, DDX49, CACNA1B, SULF1, TMEM225B, ATP5MF, COX7A1, PHF20L1, TCEA2, NPY1R, P4HTM,
CDK5RAP3, TMX2, TOMM6, PPFIA1, ECPAS, TONSL, E2F6, SLC25A3, PCNT, MXRA7, TBL2, MFSD1, PTP4A3, METTL5, RCAN3, ABCB8, HDHD5, EIF5, PHF21B, PROSER2, CDK16, UMPS, FGF14, PHLDB1, DNAJC4,
CDC37, AGL

Decreased expression (109):
NCF2, MEIKIN, SOX21, VWA3A, SERPINE3, CHTF8, ADAMTS18, TACSTD2, SH3TC2, RASAL3, PRR4, MTMR11, PCDHGB1, EPO, PLGLB1, NRSN1, TPH1, RSPO3, ARHGDIB, GADL1, PCDHA1, CCR6, IL2RA, CD48, CLEC14A,
NPNT, RNF39, SLC10A6, HAL, CSF1R, TREH, CLEC4D, C2CD4D, AANAT, PCDH12, SMPD3, SPMIP9, LOC122526780, ZC3H11D, DND1, KIF1C-AS1, NOTCH2NLA, GCNT3, TRPA1, GATA2, SPTBN5, ALX4, TNN, C1orf74, ADAM8,
OTOF, ZNF669, PCDHGC3, MICAL3, NUDT16L1, RAB11FIP1, PABPC4L, PRR15, PPARG, SLC66A3, SH3BP4, ZNF317, CNTNAP3B, FRRS1, TRNP1, CCDC194, CYP3A7, RBP2, HSBP1L1, SLA2, PRSS53, MED24, ARHGAP42, KDM4B, NUP35,
SIRAL1, KCNIP4, CASR, NFXL1, GABRA1, MRPS9, MEMO1, MRE11, MARCHF11, FRS3, GLRA1, MDGA2, HCFC1, GRIN2D, RNF141, RPS14, VMA12, SERPINA5, SLC11A1, ADAM10, GPR160, ZNF385A, COPB2, PPP2CB, RASSF7,
NRXN2, DTWD2, TUBG1, EFL1, BCL2L13, TIGD7, CKAP2L, H2AC16, GRIN3A

Gene list: TFB2M
transcription factor B2, mitochondrial.  (NCBI Entrez Gene Database, 64216)
